# BRD-K29702569

Organism: Homo sapiens
Source: Harmonizome dataset LINCS L1000 CMAP Chemical Perturbation Consensus Signatures
Set type: small molecule perturbation
Association: gene-small molecule associations by differential expression of gene following small molecule perturbation
Measurement: gene expression by L1000 assay

Increased expression (251):
WDR43, URB2, SLC25A32, CCN2, CCNA2, NOC3L, RDH14, PDGFA, AMD1, FOS, MTRR, TNFRSF12A, PLA2G2E, CRYBB3, CDX4, SPRY2, CSF3, TTC27, MCL1, EGR1, DDC, IL33R, NOP16, TDG, MCMBP,
ABCE1, SRPX2, ALDH1A3, WWTR1, AEN, NECTIN1, RRP15, WDR3, SFPQ, DDIT3, DYNLL1, CHD1, ATP6V0A2, HNRNPAB, NDUFAF4, RPIA, DNASE1L2, PTRH2, TSLIG3A, TIPIN, BYSL, HEYL, UTP14A, MAFK, DUX4L8,
KLF10, EIF2S1, UBE2N, MAFF, TIMCC, ADGRL2, PAK1IP1, DNAAF8, THUMPD2, GJD2, NAT8B, C22orf31, SLC18A1, UPK3A, RBM34, FANCL, C12orf43, CD93, HYAL4, EDN1, NR4A1, EMX1, SLC6A14, IBA57, GADD45B,
GATC, SEH1L, BIN3, NRIP1, CHSY1, ZMAT4, GLRA2, UTP20, PPRC1, HRH2, SLC22A8, C5orf22, PSORS1C2, GOLT1B, CALY, FGFBP1, GRPEL1, CDH6, TACO1, RHOBTB2, FLRT3, PCDH1, POLR3C, SOX21, OR2H2,
IKZF4, RPS6KA3, IER3, LIF, BAG5, SPIDR, CCDC59, CDCA4, FOXJ3, VWA7, TUSC2, DDN, PNO1, ARHGEF15, TOMM20, BPY2, IER2, SPRY4, SLC17A3, ATP1A3, NPAS2, SLC6A13, KCNQ2, CCDC85C, RAB35,
ACSM1, DYNC1LI1, RAP1B, TMEM33, BCAT2, SETD3, ESPN, TOM1L2, GRK1, ZNF551, ALOX12B, NYX, IER5, SCNN1D, TSNAX, TNFRSF10B, GPR50, WNT8B, TMSB4Y, BCAS3, KCNJ9, CLINT1, LHX5, CHRNA3, DBH,
SIGLEC5, DKK1, MEF2A, SLC24A2, TNFRSF10C, DENR, SLC6A11, HTR1A, RNF208, DDX51, PIWIL2, PLCB1, GDAP1, ADAMTS8, FGF21, THBS1, LST1, GPR3, IVL, SAP30BP, PI3, ZNF134, RNF126P1, ARR3, MMP17,
CMAS, IGF2-AS, NOP14, SAMD4A, SLC35F2, BATF3, PHLDA3, NPY, TRMT61A, PHKG1, PALB2, YY1, DRD4, LMX1B, GRSF1, CA6, TRIAP1, R3HCC1L, CLCF1, SLC22A2, ITPKC, LYPD1, TH, MCUR1, RFX2,
HSPA12A, ZSCAN2, TIMM9, HTR1B, NOL11, DUSP6, NMRK2, VCAM1, RAB21, OCRL, C1QBP, NELL1, METTL2B, CARMIL1, CES1P1, GPR173, TREX2, CBX2, FZD8, P2RY6, MVK, IDH3A, DUSP7, RIPK1, MRPL52,
ARF6, ARMC8, PUS1, HMGCS1, GCFC2, GP2, DNAH3, GNRH2, POM121, OR1D2, PGBD5, RBBP8, PRMT2IP, TRIM8, H3-3B, ABHD8, C10orf95, ETV3, SACS, MAP4K5, CDK17, ABO, SDC1, GPR32, EDNRB,
NDOR1

Decreased expression (236):
PYCR1 DLG3 NUMA1 COX8A MBD4 ANKZF1 NAA11 REPIN1 GSDMB ANKRD36 PRCP NDUFB2 APMAP LRRC31 ABCG1 ACO1 NPHP4 RRAGA RTL8A SPG7 CYLC1 VPS39 GORASP1 CLASP1 HAUS5
CIITA CPT1A CYP1A2 GGA2 BLVRB SDR39U1 SCUBE3 DCTN2 FAM114A1 PATJ DCTN3 GPSM3 UBE2L6 ZNF467 PEX11A ENTREP3 GSE1 THRA OTUB1 CBFA2T2 MAGEA8 ERCC5 SEC13 MACROH2A1 ATP6V1F
RGP1 SNF8 GABRB1 TSPOAP1 CLK2 LGR5 PKD1 NCAPD2 HIGD2A CALCOCO1 COLEC10 FUT9 TCIRG1 PLEKHB1 PAFAH1B3 ZSWIM8 TMSB15A RBL2 CLEC4M CIB1 NIT1 TYK2 SLC6A16 OS9 DPY19L2P2
RBM4B SLC35E2B IK PIK3R3 ACOT13 PPME1 WASF2 KIDINS220 TOX3 CDC25B TK1 PUM1 ILF3 STX4 HDGF PLPPR1 PRAME GABRA6 CBX1 CHCHD2 PIAS1 PDK2 PSMB6 DNMT1 RGL2
CEP250 NXPH4 RAF1 ZNF280A NR1H3 SSX1 CLTA CTSB PRR13 SAC3D1 SNX13 CSN1S1 NAXD PSRC1 ESYT1 CYP2A6 TMEM248 HSPB3 MAGED1 TAT IFT70A BANP RBPJ ERMP1 NSFL1C
BMP1 PHOX2A NARF ZNF248 TBCB ARNT2 PSD3 TESK1 PACRG GOLGA2 NUPR1 C11orf71 SAP30 TPX2 C2CD3 BTN3A3 KLRC3 SPG21 PSMB1 ZNF280B RAB6A TMCO6 GGA3 PTPN4 SORBS2
CUL4B PBX1 POLR1HASP IFNA16 PYHIN1 CCDC71 TSC2 CFAP43 SHANK2 BUB1B ZNF767P LRRC14 PHF8 SLC29A2 ARAP1 NECAP2 P4HA2 DGLUCY BAZ1B UFC1 GRIK2 CAPN1 FN3KRP AMPD2 NSUN5
PLAAT4 PRUNE1 USP47 POLDIP3 HABP2 SF3B2 CROCCP2 GDI2 CYBRD1 GRIA2 MYOC VPS35L ZNF214 SLC30A4 RBM42 RING1 SMARCA2 DHX29 KDM1A DGKB PHF21A CDK5 MSX1 COMT FASTK
NCOA6 SND1 NAGA ALDH1L1 GLUL CDK11A CHD4 PTPRF PRPF8 POM121L9P LDB1 CCS TAFAZZIN GOLGA4 ACIN1 RSRC1 CPSF1 EFNA4 CD68 PLCD1 ARHGAP45 METTL25B ACKR4 TPD52L1 PIR
SDCBP BTN2A2 ANKRD13C-DT GABBR1 STIM1 TBC1D5 DENND4C NFIX VAMP4 CWC25 SMARCC2
